Gene list: CPC006 HCC515 6H-thioridazine hydrochloride-10.0
Species: Homo sapiens
Database: Enrichr library LINCS L1000 Chem Pert
Set type: genes differentially expressed after treatment with a drug or compound
Resource: https://clue.io/

Up-regulated or higher (22):
- AIRIM (AFG2 interacting ribosome maturation factor)
- AMOT (angiomotin)
- C5 (complement C5)
- CACYBP (calcyclin binding protein)
- CBFA2T2 (CBFA2/RUNX1 partner transcriptional co-repressor 2)
- CCDC93 (CCC complex scaffolding subunit CCDC93)
- CDK2 (cyclin dependent kinase 2)
- CHRDL1 (chordin like 1)
- DSG2 (desmoglein 2)
- EP400 (E1A binding protein p400)
- EPRS1 (glutamyl-prolyl-tRNA synthetase 1)
- FGA (fibrinogen alpha chain)
- GNB5 (G protein subunit beta 5)
- GPR37 (G protein-coupled receptor 37)
- LHX1 (LIM homeobox 1)
- MELK (maternal embryonic leucine zipper kinase)
- MNAT1 (MNAT1 component of CDK activating kinase)
- NAXD (NAD(P)HX dehydratase)
- NOTCH1 (notch receptor 1)
- PTK2B (protein tyrosine kinase 2 beta)
- TRIM13 (tripartite motif containing 13)
- ZNF586 (zinc finger protein 586)

Down-regulated or lower (15):
- SH3BP5 (SH3 domain binding protein 5)
- EXTL1 (exostosin like glycosyltransferase 1)
- DYRK1B (dual specificity tyrosine phosphorylation regulated kinase 1B)
- ATP2B3 (ATPase plasma membrane Ca2+ transporting 3)
- NALF2 (NALCN channel auxiliary factor 2)
- ALDH6A1 (aldehyde dehydrogenase 6 family member A1)
- ASF1A (anti-silencing function 1A histone chaperone)
- KNG1 (kininogen 1)
- FERMT2 (FERM domain containing kindlin 2)
- AKR1B1 (aldo-keto reductase family 1 member B)
- ITIH4 (inter-alpha-trypsin inhibitor heavy chain 4)
- HOMER2 (homer scaffold protein 2)
- SLF2 (SMC5/6 complex localization factor 2)
- NUP188 (nucleoporin 188)
- CYLD (CYLD lysine 63 deubiquitinase)
